Organism: Homo sapiens
Source: Enrichr library LINCS L1000 Chem Pert Consensus Sigs
Set type: genes differentially expressed after treatment with a drug or compound
Resource: https://maayanlab.cloud/sigcom-lincs/#/Download

Up-regulated or higher (247):
TFF1 SNCA ERMP1 NES TMPRSS3 KIF5C LAMP2 HEATR1 RNASE2 ADD3 SPINK1 PPT1 SH3YL1 GATA6 AKR1C3 PLCB1 CTSG JCHAIN ANK3 BASP1 IGFBP2 SCGB2A1 SORBS2 DIAPH2 DEPTOR
CALB1 ENG MEX3C TFF3 SMAGP NID2 ADO LAMA4 DACH1 SFRP4 WDR43 PLPP2 PRTN3 BEX3 LAMC1 ESR1 BPI NAP1L3 ATXN1 SATB2 RAPGEF2 RPL29 RBM47 SH3BP4 PSTPIP2
PDGFRA CLU PTGES CXCL12 EREG IRS2 MYO5C XYLT1 ADAMTS1 SYBU PTGER4 RESF1 FAR2 TNFRSF17 ZNF423 NDP ERLIN1 XBP1 ZNF217 F12 PDE4B USP7 CAD CRABP1 LIF
QPCT ZFP36L2 PREB POLR2I CRYBG1 LYST FKBP10 AGR2 DCAF8 NRCAM OLFM4 FOSL2 SRPX MUC16 TCN1 ELANE ADAMTS5 MLPH PAICS GALNT7 CXCL3 PTX3 LY75 RNASE3 FXYD3
KANK1 RNASET2 PRPF4 SLC39A14 MS4A3 CYB561 FABP4 RPS5 AREG GAS7 FUT8 ATP8A1 CASP10 LTF CD302 TRIM16 KRCC1 POLG2 FKBP11 ZBTB18 DEFA6 KCTD12 LRIG1 PPA2 PMM2
LGALS3 SLC26A2 IFRD2 EPB41L4B ID4 S100A12 AZU1 GALNT10 TNFAIP2 CSGALNACT1 REEP5 S100A6 FRAT2 EPHB2 TLR4 ALOX5AP TARBP1 IGLL1 MAP7 PTGER2 LRP3 PDIA6 MRPS2 SPINK2 PLAC8
BSPRY ZNF586 P4HTM NBPF10 ACOX2 SLC2A10 NEDD9 ABCA8 FBXW2 GALC SLC39A4 STC2 QDPR SFRP1 SORL1 SET HAS2 SELENBP1 HAUS4 CREB1 ERBB3 CNOT4 GPX7 TOR1AIP1 BIK
ZNF22 FAM13A DNTT MARCKS DPYSL3 OPN3 MOGS FBXO34 ELF3 TSPAN8 SLC12A2 ST6GAL1 CXCL5 SMYD2 GALNT6 LSM7 CEACAM8 HSD17B11 F13A1 CDKN1B LIPG LEFTY1 SYNM NLGN4X MYLIP
TMEM147 ZDHHC6 MBNL2 ANG HEXB VWA8 ATRAID SEMA3B SLC11A2 HDGFL3 EML3 MZB1 MPO CCDC47 COLEC12 SLC39A8 SLC5A6 AMD1 MAP2K6 ACP6 JMJD6 AMDHD2 SRPX2 SOX17 ABLIM1
PCSK5 HNMT ADCY7 LEPR DOCK10 SPATA20 LCN2 MT1M GPD1L PACSIN3 GAP43 MRPL33 MYB MYC CA12 BHLHE41 PSMB9 SEMA5A CEACAM5 ZNF140 CCNB1 NRIP1

Down-regulated or lower (245):
A2M, ACACA, ACADL, ACOT7, ADAM28, ADRB2, AHNAK2, ANKMY2, ANO1, ANPEP, ANXA10, AP1G1, AQP3, ARAP2, ARG2, ARHGEF12, ARHGEF4, ASCL1, ATF3, ATOX1, ATP5MC3, ATP6V1D, BAD, BCHE, BHMT2,
BIRC3, BRINP1, C1QA, C1QL1, C7, CAP2, CAST, CCDC86, CCL19, CCL5, CCN1, CD40, CD52, CD83, CDC5L, CDKN1A, CGA, CLDN1, CLEC7A, CLGN, COBLL1, COL15A1, COL2A1, COL4A3, COL4A5,
COL4A6, CORO1C, COTL1, CPE, CRMP1, CSRP2, CTSC, CTSH, CTSZ, CUL2, CXCL10, CXCL13, CXCL14, CXCL9, CYB5R3, CYP26B1, DBN1, DIO2, DKK1, DLD, DNAJB4, DPT, DSC3, DUSP1, DUSP5,
EIF5A, EZR, FADS1, FADS2, FADS3, FAS, FGD6, FGFR1, FGFR2, FKBP5, FLRT3, FRZB, FXR1, GABRE, GAD1, GALNS, GAS1, GBA3, GCNT3, GEM, GK, GNAI1, GNAO1, GNPTAB, GPNMB,
GPR153, GPRC5C, GRB7, HAT1, HHEX, HMGCS1, HMOX1, HOXB2, HSD17B2, HSPA8, HSPB8, HSPH1, HYAL1, IDI1, IDO1, IFIT1, IGFBP5, IL1RN, ISG15, ISL1, ITGA3, ITGB1, ITM2A, JAK1, JPT1,
JUP, KCNJ16, KCNK3, KIF1A, KRT17, KRT5, LAGE3, LAMP3, LBH, LGALS2, LITAF, LMO3, LMO4, LOXL2, LYZ, MAL, MAMLD1, MAOB, MAPT, MATN2, MCTP2, MEIS2, MICAL2, MMP10, MMP9,
MPZL2, MRPL49, MSMB, NCALD, NCAM1, NEFH, NELL2, NFIB, NHERF1, NNAT, NOL4, NOSIP, NPTX2, NPY1R, NR2F2, NRIP3, NRXN3, NUAK1, NUP85, NXN, OAS1, OLFM1, OSBPL10, PAK3, PCDH7,
PCLO, PDCD10, PDE8B, PDGFC, PDLIM7, PEG10, PFKP, PGAM1, PHLDA1, PKP1, PLK1, PLOD2, PPP1R16B, PRKCH, PSMB2, PTHLH, PTPN13, PTPRC, PTPRN2, RBP1, RCAN2, RGS1, RGS4, RNF128, ROBO1,
S100A2, SERPINB5, SERPINF1, SFTPC, SHC1, SLC38A1, SMAP1, SMARCA1, SNAP25, SNAP29, SNX10, SPINK5, SPRR1B, SPRR3, SQSTM1, SSX2IP, STAG3, STK39, STX7, TBC1D9, TESK1, TEX10, TFAP2A, TGFA, TGFB1,
THBS1, TIMP1, TM4SF4, TMEM45A, TMEM47, TNC, TOMM70, TPBG, TPSAB1, TPSB2, TSPYL5, TUBB2A, TULP3, TXNDC9, TYROBP, UCP2, WWP2, YME1L1, ZC3H13, ZFP36L1

Set: ML-167
